Organism: Homo sapiens
Source: Enrichr library LINCS L1000 Chem Pert
Set type: genes differentially expressed after treatment with a drug or compound
Resource: https://clue.io/

Up-regulated or higher (179):
AICDA, AK2, ANKMY1, ANKRA2, ANO10, AP2S1, APMAP, ARHGAP33, ARSD, ATP2B2, ATP2B3, ATP6V0A1, ATXN1, BAZ2A, BCL7C, BMP3, C11orf71, C2CD2L, CALCRL, CALD1, CAPRIN1, CAST, CCDC59, CCHCR1, CCKBR,
CCNA2, CCND2, CD24, CDK10, CDK18, CEP104, CLEC16A, COCH, COPS7B, COPS8, COX7C, CPA2, DICER1, DNAJC24, DOCK6, DPT, DSTNP2, DTNA, DYNC1LI1, ECEL1, EHD2, EI24, ELF5, EPS15, FN1,
FOXC2, FUBP1, GM2A, GTF2E2, GYG2, GZMH, HAVCR1, HBB, HNRNPA3, HUNK, HUS1, ICAM2, ICOS, IFT74, IGFBP1, ITGB3, ITGB6, JUN, KCND3, KCNJ12, KDM3A, KDM4A, KDM5B, KERA, KHDRBS3,
KIAA0319, KIAA0509, KIF18B, KLHL22, KRT31, LAMP2, LILRA5, LIMCH1, LMO4, LMX1B, LOX, LOXL2, LSM14A, LY75, MAU2, MEIS3P1, MELK, MYC, NEU2, NPBWR2, NPEPL1, NPM1, NPM3, NPR2, NPY,
NPY4R, NR2E3, NR4A1, NRCAM, NRIP3, ODR4, OGT, OR7A5, P4HA2, PAGR1, PARD3, PATJ, PBX1, PDLIM4, PGGT1B, PKLR, PLPBP, PLSCR2, PMEPA1, PMP22, PNP, PODXL, POLR1HASP, POU3F2, PPIA,
PPP1CA, PPP1R10, PRCP, PRKCI, PRKG1, PRPF18, PRR14, PRY, PSG3, PTMA, PTPRF, PYY, QPCT, RAD50, RARB, REEP4, RFX1, RPA1, RREB1, RTN3, SDC1, SIGLEC8, SIKE1, SLC29A1, SPICE1,
SYT12, TAF1A, TANC2, TAX1BP1, TBC1D1, TCF3, THRA, TM4SF1, TM9SF1, TMEM97, TWF2, UBE2C, VARS1, WASHC4, WNT7A, WSB2, ZKSCAN4, ZNF132, ZNF407, ZNF839, ZNF84, ZNF93, ZNHIT1, ZNRF4, ZP2,
ZPBP, ZRSR2, ZZEF1, ZZZ3

Down-regulated or lower (146):
ERLIN1 BRF2 CD55 AMMECR1 CYP2D6 B3GALT1 NRAS CLDN7 ARIH2 CCR10 FAM50A ACTB ARID4B APOBR ALDOA CYB5R4 CALM1 CNR1 CASP2 CD47 BEGAIN C2CD2 CLDN18 STAT5B CANT1
DYNC2LI1 NUP133 SLC25A5 OTUB1 GTF3A ABHD2 BHLHE40 CEP83 FIS1 CDKL5 CYTL1 BABAM2 BCR HRK DAG1 DBP GNPDA1 CHST7 EIF2B3 AKT3 UTP25 CCDC106 ESRRA TBP AURKA
AMIGO2 AFF1 CCL18 ANKRD12 ELF5 EPHB1 ARHGAP25 ACSBG1 CREB3L1 HLTF GRN CHRNG DHRS2 ILK ADAMTS12 SOCS2 ABCA6 MISP EEA1 CYP1A1 GRAMD1B CHD7 ARFIP2 CASKIN2 FERMT2
OXCT1 LINC01565 OARD1 AQP1 AKR1C1 DMAC2 KIF2C SDHB EVA1B ATP6V1D KDSR CARD10 SCAND1 CHD9 CEACAM6 CENPM AFM ASAP3 CCL19 COMMD4 ADM SH3BP5 HLA-DMA HPRT1 CLN3
HLA-DQB2 CEACAM5 HADHA COG7 TCERG1 ARF4 CPNE6 PRR7 AMACR ABCA2 EGOT CD81 EP300 CXCL12 ERG28 CENPS YJU2 HLF RAB11B RXYLT1 IFNA2 ATXN7L1 CACNB1 HCN2 ATF6
CEP97 HNRNPH2 TIMELESS SPX ABCA5 COASY IL4R AMZ2 ADK EPRS1 AP1M2 NSG1 LINC00574 FAM120A CACYBP ARPP19 HFE ARL3 FBXO11 ATP8A1 DCAF6

Set: CPC014 PC3 24H-p8624-10.0
